Organism: Mus musculus (genes given as human orthologs)
Source: ChEA3 benchmark signatures
Content: genes that go up after a single transcription factor is knocked out, knocked down or overexpressed (GEO study)

Genes (276):
EIF4G2, NDUFA12, RPS12, CAVIN2, INPP5A, TOMM20, HEY2, EIF3E, CCNG1, AKR1A1, RPS13, HSPA5, MDH2, ITM2A, IGF2, EIF4A2, BLVRB, EMP1, RPS20, CPE, EEF1B2, RPL36, ATP5MK, GARS1, NDUFB5,
GOT1, LAMP2, GSN, RPL35, CFL2, RPL13A, H1-0, MRPS18C, ACTR3, DYNLRB1, MRPL34, NDUFC1, COX7A2, SNRPE, TPI1, TUBB2B, RAN, SNTA1, NDRG4, PPP1CB, CTNNA1, PSMB2, NME2, DHRS7C, RAB5A,
SLAIN2, HIPK3, COX7A1, VDAC3, COL5A2, NMRK2, NAA20, PSMA3, TMEM51, SMPX, MPC2, NDUFA13, RBM20, COL6A1, PTGFRN, HNRNPK, TPT1, FAM81A, B2M, RPL9, SLC16A3, PFN1, HSPB6, MEST, NUTF2,
RBPMS2, DSTN, SFR1, CYCS, PAM, PPP2R1A, COX5A, TECRL, CASQ1, BEX1, RABAC1, SLC25A4, MATR3, LIMD1, SPR, CCNI, MYZAP, HMGN1, FLNB, TUBA1A, MYL1, CAPZA2, JOSD2, SRL, NDUFB6,
POLR2K, NPM1, ACOT13, LAMTOR1, GPC3, ATP5F1B, FABP5, PKM, RBBP7, ERO1A, HSPA8, LUM, TMX2, ACTN4, PPP1R1B, ACTA1, RNF145, RDX, COX17, RPL36A, CETN3, CLU, NACA, MRPL39, MRPL30,
MT2A, UQCR11, IGFBP5, SERPINH1, LGALS1, PABPC4, MFF, CMPK1, MMP2, RPL26, ATP5PB, EEF1A1, COXFA4, UNC45B, CALM1, GJA1, IVNS1ABP, QRICH1, HNRNPA2B1, S100A13, KLHL9, TLE5, RHOQ, COX20, NDUFA1,
TMEM176B, YWHAE, RPS2, RBBP4, RPS11, ATP5PO, SWI5, CYB5A, ANAPC13, ATP6AP1, PPP1R14C, HMGB1, KPNA2, CDH2, COL4A5, LPL, CNN3, PGAM5, PRKACA, TRDN, RPL22, ANP32B, TCEAL9, OAT, VIM,
HSPB7, CAV1, MYL7, MPC1, NPPA, MT1A, GNG5, WASF2, PPP1R3C, MXRA8, HNRNPH2, CISD1, PERP, VBP1, NFE2L1, DLAT, RPS4X, RPS27A, GOLM1, SEM1, RPL34, TMEM165, FKBP9, PYGB, MYADM,
DENND5A, BTG1, COL6A2, MYOZ2, CLIC4, IL2, ALDOA, ELN, TSEN34, RPS24, BRI3, S100A1, PPIA, FHL2, NDUFB10, MYL2, ACTG1, UQCRC1, SORBS2, NDUFB11, ACTA2, YARS1, CIAO2A, MYH6, NDUFA6,
TUBA1B, NCKAP1, CALU, GNG11, DBI, MORF4L2, PSMD6, SGK1, CANX, E2F5, UQCRB, TNNT2, LAMTOR3, COL3A1, TMSB10, SPARC, CBX3, CHCHD10, ABCC9, DPT, RPS28, ENG, GRSF1, PGK1, APLN,
ACTB, TMSB4X, GYG1, ATP5PD, SVIL, ATP5MF, PHYH, RPS29, HACD1, FERMT2, FTH1, PDLIM3, YBX3, CKB, TCEAL8, RHOA, FHL1, PARM1, RPL10, HOPX, TRIM63, DYNC1I2, FSD2, SEPTIN7, RHEB,
CRIP1

Experiment: ESRRG DEFICIENCY MOUSE GSE8199 CREEDSID GENE 664 UP
